Organism: Mus musculus
Source: Enrichr library RNAseq Automatic GEO Signatures Mouse
Set type: genes differentially expressed between conditions of a GEO RNA-seq study

Up-regulated or higher (250):
Aars1, Abtb2, Abtb3, Acadl, Acat3, Acot11, Acsbg1, Acsf2, Acss1, Adamts4, Adamtsl1, Adarb2, Add3, Adhfe1, Aebp1, Agt, Aimp2, Akr1c18, Aldh1a1, Aldh1a2, Aldh1l1, Aldh6a1, Aldoc, Ankrd26, Anln,
Aox3, Apbb1ip, Apoe, Arhgef19, Arhgef6, Arx, Aspa, Atp1a2, AW551984, Bmpr1b, Ca2, Cacna2d1, Calb1, Camk2d, Cand1, Cat, Cbs, Ccdc88a, Cct7, Cd82, Cep290, Chrdl1, Ckap5, Cldn11, Cpne3,
Cpne9, Cpt2, Creb5, Crhbp, Crtac1, Cryab, Cspg4, Ddit4l, Dlx1, Dlx2, Dner, Dnm3, Gpt, Dusp10, Eepd1, Efhd1, Egfr, Entpd2, Eps15, Eps8, Erbb4, Erbin, Ermn, Etnppl, Eya1,
Eya4, F3, Fabp7, Fasn, Fermt2, Filip1, Gab1, Gad1, Gad2, Galnt6, Gatm, Gbp6, Gfap, Gja1, Gjb1, Gjc3, Gldc, Gli3, Glul, Gm14288, Gm973, Gnb4, Gphn, Gpr37l1, Grpr,
Gstm1, Hs3st1, Hsp90aa1, Hsp90ab1, Hspa8, Htr3a, Htra1, Id4, Idh1, Idh2, Ifit2, Ifit3, Ifit3b, Il33, Inpp4b, Irag1, Islr, Itgb8, Kcnip1, Kcnip2, Kcnj10, Kif5b, Kif5c, Kit, Klhl13,
Lap3, Lcat, Lgals1, Lrrcc1, Lta4h, Maob, Marchf7, Pcm1, Megf10, Mfge8, Mid1ip1, Mog, Mag, Myo1b, Myrf, Ncoa4, Ndrg1, Ndrg2, Nectin3, Neu4, Nkx6-2, Nol8, Notch2, Npc1, Cnp,
Npy, Nr2f2, Nxph1, Nxph4, Oat, Olig1, Oprk1, Pam, Papss2, Pcdha5, Pcdhb8, Pcdhga2, Pcdhga3, Pcp4l1, Pde5a, Pde7b, Pdgfra, Pdk4, Pdlim5, Pgm2, Phgdh, Pik3ap1, Pla2g7, Plaat3, Plagl1,
Plekhb1, Plekho2, Plk5, Plp1, Plpp3, Pml, Pnoc, Pon2, Ppp1r3c, Ppp3ca, Prox1, Psat1, Ptgds, Ptgs1, Pygm, Rasgef1b, Rasgrf2, Rb1cc1, Rcan3, Rerg, Rfx4, Rgs10, Rlbp1, Rnh1, Rpe65,
Rps6ka5, Rrp12, Selenbp1, Sema3a, Serpinb1a, Sh2d3c, Sla2, Slc12a2, Slc1a3, Slc25a18, Slc32a1, Slc39a12, Slc4a4, Slc6a1, Smarca2, Snx1, Sox6, Spata13, Spats2l, Spock3, Steap2, Synpr, Tac2, Tcap, Tmem132c,
Tmem215, Tmem278, Tmem63a, Tnfaip8l3, Tns3, Tpp2, Trf, Trps1, Tst, Tuba8, Uba2, Ubash3b, Ubr3, Ugt8a, Unc5d, Usp11, Usp47, Vcam1, Vip, Vtn, Vwa5a, Zcchc12, Zcchc24, Zfp503, Zfp536

Down-regulated or lower (250):
Mypop Inha Svop Cers1 Ccdc6 Ier5l Mpped1 Cdh22 Doc2a Pou6f1 Tnrc18 Uck2 Dusp1 Ccdc92b B4galt6 Stum Lrp13 Ift54 Atp6v0c-ps2 Npr3 Arpc4 Spata31f1b Gm42715 Gadd45a Slc20a1
Gimap1 Sox8 Adgra1 Egr4 Rhbdl3 Bahcc1 Cfp Gch1 Cdk14 Sbk1 Cnih3 AA415398 Nr4a3 Stk40 Arl5b Alkbh5 Tmem170b Cdyl2 Ccdc85a Erg Smad7 Fam174b Zdbf2 Zdhhc7 Dgcr2
St8sia5 Gm18609 Plk3 Tspoap1 Slc25a44 Pmepa1 Slfn5 St6galnac5 Adissp Cacna1h Cflar Ptms Tulp1 Spry2 Rhobtb2 Klf4 Hspb1 Ccdc92 Cant1 Cmtm4 Zmat3 Map3k9 Wnt7b Jund Dedd2
Fam20c Kifc2 Gpc1 Nrg3 Tmem200c Tmem181b-ps Tmem64 Adam15 Gm3883 Sf3b1 Zfp652 Arc Atcay Rtn4rl2 D430019H16Rik Gimap6 Rsrp1 Klf10 Mknk2 Adra1d Slc2a8 Foxo6 Kif26a Hes1 Sgms1
Kcng3 Agpat1 Eif4e2 Junb Lynx1 Nr4a1 Spata31f1d Rspo2 Trmt9b Slc68a1 Tgfb1i1 Nrp1 Lratd2 Cxcl12 Vipr1 Enc1 Dpf1 Klf2 Rnf217 Vegfd Elk4 Kcnf1 Tmem167b Phospho1 Fam98a
Lrrc4b Ndst3 Clk1 Prr15 H2bc8 Rap2a Slc36a1 Chst15 Erf Ntng1 Cyyr1 Galnt13 Tmem8b Hs3st2 Dusp5 Pianp Fanci Dipk1b Pcf11 Midn Sik1 Kcng1 Podxl2 Extl1 Saa3
Trib1 Cpa6 Comt Insyn2a Hic2 Atp6v0c Chrna4 Egr1 Fosl2 Npnt Fam53c Vps37b Id1 Sstr4 Stk35 Igsf21 Paqr5 Tmem50b Ptp4a3 Kdm6b Lmtk3 Lnx2 H2ax Ctxn1 Tmem150c
Emc10 Begain Ccnd3 Gm10780 Nopchap1 Neurl1b Gdpd5 Ttbk1 Eeig2 Nat8l AC152063.15 Fosb Rgmb Gfod1 Frrs1l Cacng8 Scn4b Bcl11b Parm1 Asb4 Gse1 Plppr2 H2bc7 Snhg11 Fam20a
Gm4366 Cd93 She Neurod2 Srarp Ephb3 C920009B18Rik B4galt3 Rbm24 Hmcn1 Htr1b Wwc1 Gpr3 Zdhhc21 Apold1 Pou3f1 Syngr1 Zfp1009 Chst8 Sprn Eng Crim1 Homer2 Nalf1 Lypla2
9330132A10Rik Tmem183a Cbfa2t3 Papolb Pappa2 Tmem252 Ipmk Pigm Egr3 Trank1 Etv1 Cdkn1a Chpf2 Atxn7l3 Dnajb5 Glipr1 Tcf7 Lix1l Dusp3 Spry4 Gfra4 Gm13889 Nos1ap Pdgfb Gm28042

Set: Regeneration Transcriptome Corticospinal Neurons GSE126957 5
Study: GSE126957
